Set: olaparib_CHP-212
Species: Homo sapiens
Database: Harmonizome dataset Tahoe Therapeutics Tahoe 100M Perturbation Atlas
Description: olaparib perturbation in CHP-212 cell line (Tahoe Therapeutics)
Set type: drug perturbation
Association: gene-drug perturbation associations by differential expression of gene following drug perturbation
Measurement: gene expression by RNA-seq

Increased expression (100):
MEIS2, SOS1, DST, CDH10, FAM13A, COL3A1, GULP1, KLHL13, MDM2, AHNAK, TTC3, EEF1A1, CD36, NDRG1, VIM, SPTBN1, TNKS, TRA2A, CADM2, HSP90AB1, FNIP1, CENPF, PTPRK, ZNF292, PRRC2C,
RPL37A, TMSB10, LGR5, ZFC3H1, RNF145, LPIN1, ANKRD12, SFTPA2, YEATS2, ACBD3, PRKD1, ANKRD11, RPS6, DISP1, PTPRD, PRKRIP1, GNG2, CSDE1, PCDH15, MON2, ZBTB20, SCN9A, TENT5A, ANTXR2, N4BP2L2,
SYT1, RPL7A, TPT1, TULP4, NAMPT, MGAT5, DNAH14, REV3L, PTEN, PDE3A, RBMS1, PDE4D, TRIO, AOPEP, TANC1, STAT3, PLPP1, RPS17, NRP1, MATR3, ZNF146, RAD21, NBEA, GOSR1, MYCN,
NCAM2, RUNX1T1, RNF213, RUNX1, OGA, GRK5, AP3B1, BPTF, LRBA, PIBF1, NOP58, CD46, TBL1X, RERE, ARL6IP1, ATRNL1, GOLGA4, HAND2, VPS13B, PHF3, WBP11, TBC1D5, GIGYF2, ADGRB3, LRP1B

Decreased expression (100):
IGF2, VCL, DDX1, NALF1, GAPDH, EXT1, HNRNPC, NRG1, ZSWIM6, PLAT, ACTG1, PTPRM, HSP90B1, FNDC3A, LINGO2, THSD4, TLE4, ANKRD17, PRKCA, DTNA, NPAS2, INTS6, CAMK1D, KCNQ5, MED13,
THBS1, CEMIP, RPTOR, ARIH1, FLT1, FERMT2, LPP, PDLIM5, UBR5, EGR1, CDH13, PTK2, TPM1, MBNL1, MYH9, RPL38, TIMP3, TRIB2, PUM1, PCBP2, BMPR2, DLG1, HSP90AA1, KMT2C, CRH,
LIMS1, IRF2BP2, EP300, ZC3H11A, MYO1E, PTPRE, ZNF638, MACF1, HMGA2, RCOR1, ANKRD50, ASH1L, DYRK1A, TPM4, LRCH3, NUCKS1, KMT2E, ADAMTS1, B3GALT1, ACTN1, SEPTIN7, CADM1, ACLY, KLF7, AK1,
SLC16A3, SMURF2, LUC7L, ZMYM2, EPC2, DSCAM, EDEM3, FRYL, NFIX, HDLBP, COL18A1, RBM25, TEAD1, DIPK2A, POTEF, DIP2C, YWHAZ, STRN3, PEAK1, STC1, PMP22, DNAJC3, GRB2, HILPDA, KDM4C
